# Schizophrena hIPSC NPC GSE63738

Organism: Homo sapiens
Source: Enrichr library RNA-Seq Disease Gene and Drug Signatures from GEO
Set type: genes differentially expressed between conditions of a GEO RNA-seq study
Resource: http://www.ncbi.nlm.nih.gov/geo/

Up-regulated or higher (496):
CAPRIN1, NCOR1, NUFIP2, ANP32E, KIF4A, NCAPD2, CAND1, AKAP12, MACF1, PLK1, MAP4K4, YAP1, PNISR, ALPK2, ANKRD10, YWHAZ, CBL, ADGRL2, SIPA1L2, TAGLN, HNRNPA2B1, CCT2, ASNS, EIF4B, UBB,
ESPL1, HMGN2, CANX, GNB1, HIPK2, NUCKS1, ASAH1, IGF2BP3, RBM12, SEC16A, SRSF2, CCNB2, KDM5B, LIPA, CTNNA1, ANKRD11, RPSA, MARS1, RPLP0, ATF7IP, KDR, SPP1, CD46, SMS, POLR2A,
GAPDH, EFNB2, CKAP4, LBR, WSB1, ATF4, TNPO1, VCP, MAP4, VANGL2, KPNB1, PRPF8, COL1A2, RBM25, TUBB4B, PBX1, RPS18, NCAPG, FN1, BPTF, COL3A1, TUBA1B, CORO1C, PAPOLA, NASP,
RAN, NPM1, KIF23, SLC38A1, DDX5, GRB10, DHFR, PTTG1, COL4A1, RCC2, PLP1, STMN1, GTF2I, FADS1, EIF4H, XPOT, SLC2A3, DHX15, AC011043, HNRNPK, OBSCN, EIF3A, FIGN, RYR3, KIF5B,
FTL, SF3B1, HNRNPR, CDH2, GARS1, CXXC4, PPIA, SRSF11, SRSF5, CBX1, CHD4, RBM39, ZFAND5, VGF, ILF2, MIDN, LAPTM4B, JAM3, SRP9, ILF3, KPNA2, PANK3, KDM1A, PRKDC, ANXA2,
ASPM, RAPH1, MYH9, CD99, CCNI, HSP90AB1, LIMCH1, TCERG1, TRIM28, CTNND1, IDH1, SLC25A3, RPS3, PPP4R1, NRP2, FUBP1, TKT, MAP1B, POU3F2, FBLN1, TMPO, RPS3A, TPT1, HSP90AA1, WNK1,
XRCC5, RPL3, SFRP2, CSDE1, IARS1, EPB41, WEE1, HDAC2, TGFBR1, UBR4, DNMT3B, TCF12, MKI67, FOXP4, DDX39B, MORF4L2, PXN, LMNB1, PTMS, IGF1R, LDHB, MDM2, PEG10, PKM, TUBB3,
XPO1, RPS6, SMARCA1, REC8, CKAP5, MAT2B, RPL9, HMGB2, ATP5F1B, FZD5, EEF1A1, KIF11, DUSP4, TENM2, CENPF, DEK, H2AX, G3BP1, BUB3, SMC4, ZNF664, PYGB, RPL7A, BUB1B, GAS2L3,
PTK7, CCNG1, TXNRD1, TUBA1A, HMGB1, AGO1, XRCC6, RAI14, SKA2, TTC3, SCRN1, NOTCH1, PBX2, SERPINE1, NSD2, COL2A1, PTGES3, NREP, ATP5F1A, PHGDH, CCDC14, BOC, POSTN, KIF1B, CENPE,
CCNL2, COL5A2, ERAP1, EIF5, SUGP2, KMT2A, H2AZ1, GPC4, ACTR3, CTNNB1, ZFHX4, SINHCAF, RPS4Y1, ITGB8, PLXND1, CKAP2, TACC3, HMGN1, SFPQ, HNRNPA1, STIP1, MMP2, SORBS2, TPM4, SLC7A5,
LAMA1, RPL5, CCT6A, RHOBTB3, MID1, PPP1CC, PRTG, CBX5, COL6A3, CS, FBN1, SRGAP3, HSP90B1, RPL10, RACGAP1, COL5A1, SRSF3, HDGF, RPS23, FDFT1, SRRM2, FAT4, HMGA2, BZW2, DDX3Y,
TMBIM6, NECTIN1, CCNB1, CCT3, HSPA8, UBE2S, C1QTNF6, LMNA, SALL1, CCT5, SPOCK1, CALM2, ANLN, HMGA1, PFN1, HSPA9, SPARC, CLIC1, PGAM1, CALM3, HNRNPH1, DDB1, CDC20, PLS3, ACTB,
KIF2C, MN1, SON, RBBP4, AUTS2, RANGAP1, DENND11, SLITRK2, CELF1, FOXM1, SSRP1, KIDINS220, ENO1, MATR3, GNAS, TRRAP, LOC102724560, OGT, SMARCC1, HNRNPDL, EIF4G2, HNRNPU, YBX1, HP1BP3, CELSR2,
SPAG5, ATP1A1, PABPN1, RALGPS2, RPS8, CD24, TTK, ITGAV, EP400, DCBLD2, RPL4, SACS, TPX2, PTK2, RAD21, MPDZ, CNOT1, PSRC1, PCM1, EIF4A1, HNRNPM, FABP7, JARID2, STRAP, HAPSTR1,
THBS1, UBE2C, UBE2E3, ZC3H11A, PRC1, IPO5, ODF2, CRMP1, L1CAM, SLC38A2, DPYSL5, SMARCE1, TSPAN18, LUC7L3, BAZ2A, CSNK1A1, NAP1L1, KNL1, DTX4, TUBA1C, CSE1L, TXLNGY, GTF2IP1, RPL41, TRIM2,
ARHGAP21, MORF4L1, SEC31A, UBE2D3, SET, DLGAP5, GALNT2, TPR, PDS5A, CALD1, EPHA2, ATXN7L3B, ODC1, SMG1, CDKN1A, SLC25A6, SYNCRIP, UNC119B, CAP1, DYNC1H1, PNRC2, TEAD1, TPM3, AP000769, NUMA1,
BCAT1, ID3, ADGRV1, SDC2, SLC2A1, LIFR, SFRP1, DST, TOP2A, EMP1, VAT1, LOX, PRSS23, DHX9, PRRC2C, ITGB1, PCBP2, NCOR2, NUP205, LRRN1, CDK1, MAT2A, ACTG1, DBX1, FANCI,
PREX1, VGLL3, GNG2, DDX17, DCAF7, TCP1, LRRC37A4P, CCN2, SF1, PABPC1, CTD-3088G3, CCNA2, EIF3C, HERC2P2, NOTCH3, LYPD1, ECT2, HNRNPC, TPI1, FZD3, SNRNP200, EIF5A, NARS1, COL4A2, MIB1,
SERBP1, CLIC4, NUSAP1, TUBB, H3-3A, HNRNPL, SMARCD1, RPL6, HSPD1, GDI2, CLTC, KIF20A, NUP98, JPT1, USP9Y, BUB1, NONO, AFDN, TOP2B, IGF2BP1, BIRC5, ACTN1, PNN, ARHGAP11A, ECE1,
RBMX, HSPH1, HOXB9, COL1A1, TIA1, CIT, RGMB, CCND1, SH3BP4, RACK1, EIF1, ARGLU1, SRSF1, KDM5D, UBC, ARL6IP1, TARDBP, PTPN12, LMNB2, MARCKS, RPS7

Down-regulated or lower (496):
FAM120A, ITPR2, RIMBP2, EPHB1, MT-CYB, EPB41L3, HOMER3, FOLH1, MT-ND5, DLX2, TSC22D1, NSMF, RPE65, NFASC, GPM6A, TTYH1, GSN, GPC1, RNF19A, CRABP1, IGFBP5, ACLY, SDK1, ITM2C, DYNLL2,
NLRP1, ELOVL2, TNS1, NFIA, BASP1, EDNRB, WWP1, IL1RAP, ATRN, AGRN, FAM3C, PCDHGB7, PRKCA, TNRC18, SOX6, PI4KAP1, FXR2, AL513122, ITPKB, IRS2, KIF1A, KCNJ6, SLC1A2, DHCR7, LHFPL3,
PCDHGA10, MGAT5, NPTXR, GABBR2, AGAP2, CRTAP, RGS6, GNAO1, IGSF11, RAB31, CDCA7L, ATP1A2, LTBP3, LRRC61, NRSN1, AGAP1, NACAD, NETO2, LPCAT1, TLE3, TNFRSF19, KLHL25, FJX1, TMEM132D, C1QL1,
ENC1, CENPB, SCG2, FARP1, DLX1, GOLM1, MTRNR2L12, PRDM8, ZNF704, SEMA5A, TMOD2, MTRNR2L1, TSPAN3, PAQR3, SPECC1, SYT11, SLC4A2, ARHGDIA, MT-ND4, SEZ6L, SOX4, EMC10, CERS1, MT-ND1, ITGA7,
PLTP, EEF2K, ASTN1, CBS, CADM3, DPYSL3, ITM2B, TYRO3, SEMA3A, NPTX2, BHLHE22, TUBB2B, HSBP1, GLUL, MAPK8IP1, MIMS2, IDS, ABCA3, BTBD17, SPON1, SLC6A1, NCALD, TAGLN2, ADAMTS15, PCDHGB6,
GAP43, SERPINE2, AKAP6, SFXN5, ANTXR2, ADGRB2, LRRC4B, CLIP2, ZYX, FSCN1, MT-ND6, NES, SYT2, STIM2, STMN3, PAG1, TRIM9, SUB1, DLL1, CELSR3, MAGED4, LHX4, CALR, ETV1, PMP2,
NR2F1, POLR2J3, ARHGEF40, AFF3, NTRK3, LRP2, GABRQ, DAG1, FXYD6, FADS2, KIF3B, EFNB3, VASH1, B4GALT5, ABR, CHMP4B, RGPD2, STMN4, CACNG7, IFNAR1, SOX8, MYO5A, LONRF2, METRN, WWC1,
SDC3, LAPTM4A, GTF2IP4, RELN, LAMA5, TBC1D9B, NSG1, SHOX2, FAM171A2, PTPRO, RTN1, FREM2, SCRIB, PLPPR2, NKD1, UBL3, ILDR2, SCARB2, MT-CO2, PTPRD, RHOB, HOPX, COTL1, GLUD1, SBK1,
TAF7, SEMA4B, INKA2, MT-ND3, COPE, TMED10, KCNN3, SLC6A11, GPT2, TTYH2, THRA, GNG12, SPTBN1, RARA, NCAM1, IGFBP2, GRIK3, PDGFC, STARD7, PRCP, RTN4, ATP9A, UBE2H, ZCCHC24, HAS2,
SALL3, PODXL2, WBP1L, BEX1, DHCR24, CLCN3, HMGCS1, PCDH8, KANK1, MT-ND4L, MAPT, BMERB1, CLSTN1, ID4, RFX4, FAM168A, SCARA3, SLC16A2, RPS4X, DCLK1, CALM1, MOXD1, JUND, SDF4, RASSF2,
GALNT17, EXTL3, DLC1, GDF3, ITGB4, PRUNE2, MYH10, PIK3R1, VIM, MEIS1, FLOT2, LPAR2, RTN3, THSD4, PIK3R2, PLCE1, SAE1, TSPAN7, MIR9-1HG, KLHDC8A, DDR1, SV2A, F2R, SHISA6, MEIS2,
ARHGEF9, PCDHGA3, CPXM1, WIPF2, APC, TMEM132B, CNTN4, MRC2, GAS7, MEGF9, NPAS3, MEGF8, ITGB5, MASP1, SPTAN1, MT-ND2, EPHA3, NRXN2, GLIPR2, SLAIN1, STX12, KIF26B, ABHD2, OLFM1, SCD,
PLCD3, KCNQ2, GATA3, NKX6-1, RGMA, MEIS3, RERE, CACNG4, APLP2, ST6GALNAC5, NDN, PJA2, TRIL, KCND3, SLIT1, TCF7L1, PTPRZ1, MTATP6P1, FUS, SOX9, LSAMP, TUBB2A, TSPAN12, SORCS2, ST8SIA5,
SEMA6A, NLGN2, CACNG8, SMOC1, FASN, PCDH10, CTNND2, JUN, EHD2, RAB3C, TIMP2, MMP15, DENND2B, KDM5C, CAMK2D, SLC17A6, RAP2A, TMSB4X, ARF3, SPOCK2, MTSS1, GFAP, LGR4, DCX, DRAXIN,
IL6ST, CHPF, NOTCH2, ZNF503, GATAD2A, PDE3A, SNRNP70, DCHS1, B3GAT1, RPL9P8, TMSB10, WWTR1, RAB6B, SVIL, CSMD1, PHYHIPL, MDFI, APP, VCAM1, NLGN3, EFTUD2, TMEM59L, GNG7, SLC6A9, CHST3,
FEZ1, SARAF, MMP16, VOPP1, TSHZ3, ACSL3, DCLK2, ARNT2, ARHGEF6, ROBO2, SCD5, CADM4, CPNE5, FHL1, SCN4B, NFIX, MAP1A, ERRFI1, ADGRG1, ANK2, CDH20, GLDC, TMEM132C, CHCHD2, TIMP3,
NTN1, COL11A1, TENM4, LRP8, MTSS2, DGCR2, SYT4, NBEA, ROBO1, RASA4, HOXB3, NCAN, SMARCD3, SLC4A4, BCAN, ASCL1, TRIM24, GPM6B, FLNA, EPHB3, PLLP, DDAH1, ITGA3, NDFIP1, CPE,
TMEM63B, OBSL1, NADK2, SEC61A1, GOLGA8B, HES6, ADCYAP1R1, PTGFRN, YWHAE, CCDC80, TNC, GLG1, MAPK4, CAPNS1, SLC25A23, ZNF428, RNF220, ADGRB1, NTRK2, DPYSL4, GABRB3, LRIG1, CDK10, LRRC7, ARHGAP35,
APC2, GPC3, CTXN1, CAPN5, SELENOW, SLC1A3, SEZ6, DLG5, PDLIM4, MLC1, RHOC, NFIB, CPNE2, RPS9, SOX2, WSCD1, PEA15, SPARCL1, HIP1, HSPA5, GDI1, CNP, MRFAP1, PCDH9, MAP2,
PTMA, CRIP2, TMEM132A, PI15, ATP1B2, CABP7, ASPNAT, ATP2B1, FAM181B, LRRN2, RP11-231C14, NEK6, NXPH1, LRP3, SSX2IP, ACVR2A, GRIK2, EEF2, S100A10, MT-CO3, GAD1

Study: GSE63738
